Gene list: FLT1 knockdown 96h A375
Species: Homo sapiens
Database: Enrichr library L1000 Kinase and GPCR Perturbations
Set type: genes differentially expressed after knockdown, knockout, mutation or overexpression of the named gene
Resource: https://clue.io/

Up-regulated or higher (300):
ABCC9, ABO, ACBD4, ACKR5, ACOXL, ADAM8, ADAMTS12, ADAMTSL2, ADRA1A, AGRP, AIP, AIRE, ALS2CL, ANGEL1, ANGPT2, ANKFY1, AP1G2, APLP1, ARHGEF38, ARL4D, ASCC1, ASMT, ATF6, ATG5, B4GALT4,
BAIAP2L2, BBS9, BEAN1, BMP1, C3orf18, C8orf44, CABIN1, CACNA2D1, CANT1, CCDC70, CCDC85B, CCNP, CDC16, CELSR3, CHMP1B, CHRNA1, CHRNA3, CLDN17, CMKLR1, CPNE1, CSHL1, CUL4B, DDX60, DENND4A, DHX16,
DIXDC1, DLGAP1, DMAC2L, DMWD, DNAJA4, DOCK6, DPP3, DRD2, DRD3, DSG1, ECM1, EFNA2, EFR3B, EGFR, EHF, ELAC1, ELOA2, ENTREP2, EPB41L4A, ERC2-IT1, FAAP24, FAM106A, FAM153A, FAM182B, FBXW10B,
FETUB, FEZ2, FGF1, FGF22, FLJ22184, FOXD2, FOXL1, FSTL4, FUT9, GABRA4, GBX1, GCNT4, GEMIN7, GH2, GNRHR, GOLGB1, GOSR1, GPER1, GPLD1, GPR85, GPX5, GTF2F1, GUCY1B2, HCG4, HCN2,
HFE, HLCS, HOXC10, HSF2, HTR4, ICMT, ID2B, IDUA, IGSF9B, IL23A, IL9R, INHBC, INO80D, INSRR, INVS, IRS4, KCNH4, KIF25-AS1, KLC2, KLF8, KLKB1, LAMB4, LAMC2, LAMTOR2, LATS1,
LHX3, LIMK2, LINC01587, LMAN1, LMF2, LOC100130741, LOC100507630, LOC57399, LPAR2, LRRC37BP1, LRRN2, MAGEB3, MAML3, MASP1, MAU2, MBL1P, MEGF8, MGAT3, MGC2889, MIA2, MID2, MIER2, MINDY2, MOGAT2, MOK,
MOSPD2, MR1, MST1R, MTERF3, MUC1, MYCNOS, MYL6, MYL9, MYO15A, NBR2, NCKIPSD, NCOA3, NDUFS8, NDUFV1, NKX3-2, NOTCH3, NOVA2, NPFFR1, NUS1P3, OBI1, ONECUT1, OR12D2, OR2C1, PCDH7, PCDHA3,
PCDHA5, PCDHGA1, PCDHGA11, PCDHGA3, PCDHGA8, PCDHGC3, PDE5A, PDX1, PEX16, PHLDB1, PIWIL1, PKDREJ, PLA2G2F, PLA2R1, PLEKHA8P1, PLOD3, PLXNA3, PPARA, PPP1R12B, PPP1R7, PRELP, PRKACA, PRKAR1B, PRKCG, PROZ,
PRR15L, PSG11, PTPN14, PTPN21, PYGB, RAB11FIP3, RAB38, RAB3GAP2, RAB40A, RAB9BP1, RAP1GAP, RAX, RFXANK, RLBP1, RNF122, RNFT1, RPL39, RPS15, RPS19, RPS23, SEMA3D, SEPTIN2, SH2D3A, SHC1, SIM1,
SIRT5, SLC12A4, SLC18A3, SLC1A6, SLC22A13, SLC24A1, SLC4A5, SLC5A12, SLC66A3, SMAD6, SP2, SPAG11A, SPAG11B, SPOCK3, SPTAN1, SSH3, ST20, STAP2, STMN3, SUGP1, SURF1, TAF7, TAPBPL, TBC1D22A, TBC1D2B,
TCF25, TECTA, TERF2, TEX261, TEX28, TFG, THAP3, THRA, TLL1, TMED1, TMEM214, TMEM238L, TNFRSF25, TNFRSF4, TNKS, TOM1L2, TRAF5, TRIM10, TRIM13, TRIM15, TRIP11, TRMT9B, TRPC3, TRPC5, TSGA10,
TTC12, TTC21B, TTC23, TTPAL, UBE2H, UFL1, ULBP1, UTS2, VAV2, VDR, VENTXP1, VEZT, VPS33A, WRNIP1, WSCD2, WWP2, YIPF2, ZBTB14, ZBTB33, ZKSCAN3, ZMIZ2, ZNF224, ZNF3, ZNF460, ZNF576

Down-regulated or lower (300):
HS3ST3B1, NEUROD2, MS4A2, GAB1, NPAP1, OR1F2P, ZFR2, LOC730227, NKX6-1, MAP4K2, RPL9, PAX9, RBM12B-AS1, PLA2G3, RXFP3, PTPRJ, CADPS, MRPL49, EEF1A1, OCM2, HR44, VDAC3, BFSP1, KRT35, AGFG1,
ARK2N, PIK3R4, PVT1, KCNE1, PKD2L1, CRYBA1, RPL21, TRIM3, BUD31, CD160, FBXO41, OR3A2, DUSP14, OR11A1, NFIL3, DCAF1, H2AC16, RPS14, CSK, RREB1, RNPEP, MYC, CRYBA2, CHRNB3, PPP1R14D,
ARR3, TP73, ATP5PO, RPAP1, CD38, NDC1, CHRM5, LOC729799, GRIK4, NCLN, H4C1, PDE6H, LILRA6, PPP1CC, TOP3A, ADGRE3, NLE1, GJA9, B4GALNT1, DCAF13, IL3, NFKBIB, LGALS13, ST8SIA3, FOXN3-AS2,
CPSF4, MUSK, LILRB2, TBX4, CRACDL, HTR3B, SLC24A2, HCN4, GRIK1, COPS7B, TAAR3P, DOC2A, PVR, TBR1, CNTN6, NR2E1, HTR7P1, AFF3, PSIP1, ATP1B3, SCN3B, HUWE1, MOS, AQR, RRH,
GPR32, AGFG2, ACE2, CBL, KLK15, RPL34, C2CD2L, H4C4, VPS33B, TRIM17, PHF8, CDC25A, RPS12, GCNT2, SUZ12, YEATS2, MYH15, MMP27, FOXE3, RPS6, LRRC8B, PYGO1, ANKRD40, LLPH, FSHR,
BMP2K, RPS29, MAGEC3, SLC52A1, H4C7, NEUROG1, RBL1, PIGO, KISS1, CALM2, CD3E, FNDC8, NMT2, PPIA, RPS10, CHRM4, RBM6, LILRP2, GDI2, FLOT1, DNM1L, TRD, CPSF6, GRTP1, CACNA1G,
IGHG1, UNC13B, PPBPP2, MTMR10, SLC39A1, PANK3, LOC100130331, NUP85, AGO4, FGF16, PAX4, RASGRP2, ONECUT2, FOLH1B, AKAP6, ACTB, GLE1, ZNF614, APAF1, SBNO1, OR2J3, SARS2, CHRD, KDM3B, RPS4X,
RPL27, SCN7A, MTHFR, CDC45, RBMXL2, DUSP22, UCP3, H2BC13, BRIX1, H2AP, ZNF197, CCT4, ZNF440, PRPH2, SFSWAP, SYP, CRHR2, LIMK1, PADI4, EFHD2, GABRQ, CNTLN, PCYT1B, GRIN2B, RPL13A,
DDX46, NTN1, FBXO42, CNTNAP2, AMELY, LOC100131825, SAA3P, FLJ13224, CCL16, DIDO1, MPIG6B, GNAS, TNFSF8, POLR1G, MYO3A, MORC1, PSMG2, TRAM2, H3C2, ATG10, NOL10, ATF6B, RERE, H4C5, NEUROD4,
OTUD7B, RPS13, DNAH17, PHF7, DSCC1, TIAL1, TAF9, PYHIN1, CER1, PBRM1, LCOR, CEP55, M6PR, ZNF639, C14ORF56, PPP2R5A, QRICH1, ARMCX4, CCDC9, MTMR3, ST3GAL2, H2AC4, CFAP74, RNF10, TTTY15,
S100A6, CTSL, TMPRSS5, LILRA3, DNTTIP2, BTBD7, HIRIP3, RS1, TAF1, OR10C1, H3C1, PRDM16, RPL30, RPL12, KRT37, LOC400084, N4BP1, LSM14A, UTF1, TRPC7, GNPDA1, AKR1C3, KCNN1, COX8A, NACA4P,
CLTA, RPLP0, TUBA1C, ABHD10, CNOT9, SLC12A5, FAF2, ZNF550, CATSPERG, RPA2, N4BP2L2-IT2, OR6A2, LILRA1, LILRA2, TAS2R16, ZNF37BP, NOP16, POU4F3, TBL1Y, GRM7, PDC, RPL41, KIF17, RPL6, REEP4
